Organism: Homo sapiens
Source: Harmonizome dataset Carcinogenome Chemical Perturbation Carcinogenicity Signatures
Set type: small molecule perturbation
Association: gene-small molecule perturbation associations by differential expression of gene following small molecule perturbation
Measurement: gene expression by L1000 assay

Increased expression (26):
- ABCC5 (ATP binding cassette subfamily C member 5)
- NUDT9 (nudix hydrolase 9)
- NOTCH1 (notch receptor 1)
- CARMIL1 (capping protein regulator and myosin 1 linker 1)
- MAP7 (microtubule associated protein 7)
- DYNLT3 (dynein light chain Tctex-type 3)
- CXCL2 (C-X-C motif chemokine ligand 2)
- P4HTM (prolyl 4-hydroxylase, transmembrane)
- RPP38 (ribonuclease P/MRP subunit p38)
- CHN1 (chimerin 1)
- MLLT11 (MLLT11 transcription factor 7 cofactor)
- JADE2 (jade family PHD finger 2)
- BTK (Bruton tyrosine kinase)
- INPP4B (inositol polyphosphate-4-phosphatase type II B)
- MYLK (myosin light chain kinase)
- GARRE1 (granule associated Rac and RHOG effector 1)
- GNAI2 (G protein subunit alpha i2)
- WFS1 (wolframin ER transmembrane glycoprotein)
- CEP57 (centrosomal protein 57)
- CHEK2 (checkpoint kinase 2)
- SSBP2 (single stranded DNA binding protein 2)
- POMP (proteasome maturation protein)
- PRDX1 (peroxiredoxin 1)
- EGF (epidermal growth factor)
- SIRT3 (sirtuin 3)
- TPCN1 (two pore segment channel 1)

Decreased expression (9):
SLC7A5, CCNB2, TRIB3, MXI1, UGDH, VAT1, UGT1A10, NALF2, ZNF586

Gene list: CRCGN014_HEPG2_3H:K14
p-chloroaniline 40.2 um perturbation at 3 h in HEPG2 (Carcinogenome)
